Genes Down-Regulated In Non-Induced PC12 Cells Vs Induced Q74 PC12 Cells Both Treated With Vehicle GSE119557
Mus musculus, Enrichr library HDSigDB Mouse 2021

Study: GSE119557
Set type: gene signatures collected for Huntington's disease research
Resource: https://www.hdinhd.org/

Genes (1243):
Tctn3, Rell2, Tmem109, Cln3, Bspry, Mlec, Tpk1, Kbtbd3, Rit1, Psenen, Srp14, Txndc15, Acadsb, Adprm, Plag1, Sumf2, Parn, Slc7a6, Sipa1l1, Mcmdc2, Rpl13a, Rbl2, Phgdh, Uty, Tgif2,
Atp6v1g1, Slc6a5, Sf3b5, Amacr, Tmem50a, Cnrip1, Bag2, Dbnl, Knop1, Nit1, Ciao1, Ivl, Ccdc148, Zfp64, Esd, Caskin1, Cldnd1, Rps6kb1, Psmb1, Creb3l1, Cops4, Snx15, Rbak, Mxd4, Sec22a,
Hddc2, Coasy, Oxr1, Rab1b, Mettl18, Soat1, Edc4, Cables2, Srm, Arrdc1, Dnttip1, Osbpl9, Sirt4, Zfyve1, Mrpl11, Tulp3, Mrpl49, Pex11b, Atad3a, Ift20, Rpe, Mat2b, Smpd1, Trmt61a, Whamm,
Ap1ar, Fdps, Chpf2, Dcbld2, Lamtor5, Samd10, Msrb1, Rrp7a, Map3k13, Iffo1, Surf2, F5, Fam13c, Golph3l, Adipor1, Stx17, Zfand5, Atg9a, Slc22a5, Pdf, Avpi1, Snai2, Fam131a, Dedd, Fxn,
Prpsap2, Ssbp1, Tprn, Arrb2, Herpud2, Brd2, Vps36, Nrg3, Atg16l2, Mon1b, Pdxp, Farsa, Atpaf2, Acadvl, F11r, Sec61a2, Coro1b, Nub1, Enpp5, Crbn, Dennd2a, Nicn1, Frmd6, Lrrc9, Zdhhc22,
Wdsub1, Jkamp, Gsto1, Cdip1, Prdx5, Rnf13, Nubp2, B4gat1, Fdx1, Nxpe3, Tpp1, Mau2, Appl2, Usp45, Usp38, Slc35a2, Pdk2, Med25, Crot, Adpgk, Psmd8, Fbxo8, Zfyve19, C2cd2l, Dhodh,
Cers2, Gga2, Taf12, Usf1, Slc39a13, Ppp2r2b, Aga, Glb1, Rpusd3, Nkiras1, Rpl8, Pitrm1, Klhl8, Med27, Leng9, Dpep2, Aig1, Slc37a3, Wipi2, Bak1, Ippk, Fahd2a, Numbl, Atf6b, Pou4f1,
Gpr137b, Bet1l, Spp1, Lats2, Ube2l3, Asph, Zdhhc20, Vangl1, Rad52, Vti1b, Xpot, Ajuba, Setdb1, Uap1l1, Tbcel, Kdm6a, Lgr4, Tmem62, Sv2b, Cd274, Paqr7, Nol3, Gpr63, Rab40c, Lrrn2,
Tmem101, Tuba4a, Serp1, Ddx47, Minpp1, Rab11fip2, Nle1, Glce, Ech1, Pigs, Gadd45a, Cth, Xbp1, Rfxank, Triap1, Smap2, Gtf2h1, Fbxl4, Lamp2, Csgalnact2, Dctn3, Cdk20, Trim28, Ppp3cc, Rdh13,
Srd5a3, Prr3, Fastk, Nudt9, Chpt1, Sfxn4, Mok, Fars2, Sfxn5, Tmem231, Btbd6, Atl1, Ank3, Gykl1, Fam53b, Rab1a, Dnajc15, Gmfb, Bax, Uba5, Osbpl5, Sigmar1, Mrpl41, Afg2b, Eif2b1,
Mtx2, Aifm2, Cdan1, Utp3, Cndp1, Slc38a4, Ttll3, Mlycd, Phlda2, Sdha, Ece2, Il13ra1, Smim14, Svop, Inpp5e, Rchy1, Echs1, Dexi, Vps26a, Ext2, Ndufb10, Ttc13, Mid1, Mkrn2, Ebp,
Gaa, Rnf180, Tor2a, Gsta13, Tmed4, Kctd20, Ccdc25, Mccc2, Chchd7, Hsd17b11, Faf1, Lgr6, Ccser2, Tbc1d17, Asah1, Rexo2, Scpep1, Ncstn, Capn10, Rnpc3, Osgep, Trim37, Tapbpl, Cpeb3, Ccdc142,
Cox7a2l, Hrh3, Entpd5, Ndrg3, Samd4b, Plekha5, Slc45a4, Hibadh, Snrnp48, Prdm2, Gcat, Ahi1, Pstk, Olfml2b, Eddm3b, Jtb, Gpx1, Abat, Hmbs, Scrn3, Stoml1, Gmds, Ppt1, Dera, Cxcl16,
Blvra, Rrm2b, Hspa1b, Xpo6, Spryd7, Fam120c, Pla2g12a, Rab3d, Amotl2, Gapdhrt2, Depdc7, Cpox, Kctd13, Ppcdc, Hspbap1, Yipf1, Slc30a3, Zfand2a, Micu1, Otud5, Arhgap8, Prmt3, Plscr3, Dlx3, Chtf18,
Chchd6, Commd3, Rb1cc1, Slc25a15, Rpl27, Mgst3, Cpne3, Apba3, Mettl21a, Tollip, Smyd2, Dnaaf2, Rbpms2, Dnajc6, Ttc21b, Psme2, Mvk, Tysnd1, Plbd2, Tmem63c, Sord, Orai3, Pex26, Psmb2, Degs1l,
Nars2, Mon1a, Cog7, Ppm1j, Mocs1, Usp20, Snrpb, Hbp1, Usp30, Mrpl17, Fchsd1, Htatip2, Larp1b, Slc26a11, Mecom, Tmem130, B4galnt1, Angel2, Galnt7, Fcgr2b, Slc25a17, Brsk1, Pttg1ip, Dnajb2, Ikzf5,
Tex264, Aamp, Uros, Ppp1r12b, Map2k7, Tmem41a, Uqcc1, Tmod4, Cd99l2, Ubald1, Blvrb, Tmcc2, Psmd3, Vamp7, Ppan, Dusp14, Peg3, Cep63, Coxfa4, Prpsap1, Man1b1, Aldh18a1, Cdc42bpg, Pfn2, Tmem126a,
Ccar1, Rnft2, Elp4, Dhrs1, Lrrc41, Srek1ip1, Zc3h12b, Mrpl15, Colgalt1, Mypop, Rpap2, Stim2, Mamstr, Pecr, Wdr81, Rpgr, Sqstm1, Slc39a10, Adrm1, Polr3k, Mllt11, Uqcrc1, Dhx16, Pnpla8, Snrnp70,
Oas2, Ncam2, Cox7a2, Tax1bp3, Cox5a, Pdhb, Papolb, Entpd6, Osgepl1, Pla2g6, Ano3, Myo6, Ibtk, Mrps27, Tmem127, Bmi1, Lipa, Mx2, Polr3g, Gpx4, Zwint, Dync1li2, Taf9b, Mars2, Mpv17l,
Alkbh6, Fkbpl, Tusc2, Traf7, Cd80, Rassf3, Wdr48, Cdc42se1, Tom1l1, Entpd4, Ormdl2, Pls1, Gtf2a1, Btbd10, Hps6, Dtx3, Armcx6, Ormdl1, Ehhadh, Zdhhc13, Tmem19, Slc37a2, Bnip2, Dpp7, Ninl,
Iah1, Hcn3, Rnf103, Ecsit, Mroh1, Ap4b1, Armcx1, Irak1, Slc35d1, Papola, Raf1, Cnksr1, Atp6ap1, Hdgf, Tmem102, Slc18b1, Eda2r, Mettl23, Mettl6, Thap7, Ap5s1, Cx3cl1, Mtmr12, Trim65, Smad3,
Tpd52l2, Gprasp2, Fam53c, Fkbp9, Maf1, Ifi30, Tbc1d2b, Tmem106a, Armc9, Atraid, Trim9, L3hypdh, Fech, Ehd1, Dpm2, Atxn7l1, Akr1a1, Tesk1, Tab1, Hmgcl, Cdh3, Slc25a42, Mocos, Rbm17, Zcchc9,
Slc25a26, Spag1, Ubb, Kcnip3, Cox19, Rbm18, Olfml3, Hcn1, Pcyt1b, Impact, Arhgap44, Stx3, Smg5, Eaf1, Prkcz, Exosc1, Lsm7, Abca3, Vps11, Cdk2ap2, Foxk2, Mcu, Cdc23, Deptor, Bcl10,
Tfrc, Acbd5, Pros1, Atrip, Dzip1, Gpx8, Commd4, Sema6b, Ammecr1l, Tbk1, Tmem208, Fam89b, Rab35, Uba7, Egfl8, Nudt12, Mpp7, Hspe1-rs1, Usp40, Tgfbrap1, Scrt1, Sh3yl1, Klhl22, Brf2, Psmb4,
Ube2q1, Pip5k1b, Dmwd, Bid, Isg20, Lamtor4, Fez2, Slc48a1, Dnph1, Ndel1, Btg3, Btd, Pdgfc, Mtap, Grhl2, Ablim1, Cd81, Ddx24, Ntn3, Sec24b, Zswim7, Ctif, Hdac3, Ulk3, Cnst,
Cyb5r3, Lrrc24, Dmd, Slc33a2, Tbx2, P2ry2, Pex12, Itpa, Mrpl53, Scarb1, Rps3, Gdf1, Mtmr14, Gnpda2, Med22, Manea, Idi1-ps1, Rnf146, Pxmp4, Snx33, Shpk, E2f5, Ighmbp2, Atat1, Zscan20,
Cog6, Arsb, Mapk9, Clasp2, Snx13, Gsto2, Ssr1, Lig3, Casp6, Coq2, Pomgnt2, Gde1, Acox3, Nfs1, Thap4, Tspan17, Abi1, Kif1c, Dnajb4, Mapk8, Kctd7, Glyr1, Tmem168, Epm2a, Pygl,
Xkr6, Stard13, Vdac2, Skida1, Naga, Adh5, Bsdc1, Zswim8, Unkl, Pigt, Nmrk1, Ghdc, Accsl, Ndufs3, Optn, Ctsl, Fkbp14, Klhl24, Rhod, Tmx4, Tbkbp1, Idh3b, Smyd3, Stk11ip, Nfya,
Slc67a2, Hexb, Psmb9, Nfe2l2, Ublcp1, Stard3, Pip5k1a, Osgin1, Cog8, Slc26a2, Mmp11, Parp16, Ccndbp1, Tapbp, Dnaja3, Mro, Mgrn1, Oma1, Ormdl3, Flcn, Tmem126b, Rfesd, Gng7, Decr2, Stxbp3,
Pus7l, Heatr6, Gpr137c, Ezh1, Psmb5, Sfmbt1, Srfbp1, Ccdc77, Fth1, C1qtnf2, Plgrkt, Tmem88, Rcn2, Rnf135, Tdrp, Tbc1d25, Eif4ebp1, Socs7, Nrn1l, Nsmaf, Ndufs4, Gstm7, Cnppd1, Disp1, Rest,
Cgrrf1, Igfbp6, Hadh, Afg3l2, Natd1, Chchd10, Nxt2, Cep78, Impdh2, Metap1d, Insig2, Itfg1, Emc4, Rnf5, Prdx3, Sike1, Tango2, Arsg, Mccc1, Vnn1, Taf8, Dyrk1b, Ppm1h, Tmem230, Acot10,
Hagh, Msrb3, Alad, Vezt, Necap1, Gab1, Ubc, Ripk2, Sil1, Stat1, Pfdn2, Tmbim4, Lrfn4, Cmtr1, Dusp9, Fastkd1, Aggf1, Pcmt1, Ctdnep1, Rab3il1, Atg9b, Snx29, Wdr24, Ecd, Hapln2,
Arhgap17, Chpf, Mvd, Psmc4, Polr2i, Ddr2, Mrpl21, Ankrd13d, Gsk3a, Pdss2, Pcmtd1, Mtfr1l, Fxr2, Tap1, Radil, Vac14, Phka1, Sh3bp5, Lmln, Mfsd8, Pdxdc1, Tpd52l1, Polr3gl, Auh, Cc2d1b,
Dpm1, Tppp, Tnk2, Ndufs2, Ulk2, Rbms2, Cbx7, Psmd2, Prkaa2, Tcea2, Timm22, Coq5, Tbccd1, Map4k2, Dedd2, Nipal3, Wbp1, Cbr1, Pinlyp, Creld1, Ppp1r12c, Igsf8, Gabarapl1, Ovca2, Traf4,
Mlx, Brd1, Cuta, Gpr146, Aste1, Vopp1, Lgmn, Ppp2r1a, Nek6, Cmas, Top1mt, Mtmr9, Bfar, Ip6k1, Ptpra, Lancl1, Tmem151a, Lrp3, Tspan4, Hsbp1, Palmd, Psma2, Cdk5, Gstm5, Gpbp1l1,
Akap12, Syn2, Aasdhppt, Fam13a, Psmd11, Atl3, Sppl2b, Mbd5, Dtd2, Acap3, Polr2c, Atmin, Gpr75, Pcyt2, Lrfn3, Habp4, Tspan31, Syce1l, Dlgap1, Ap2m1, Csad, Efna1, Yap1, Fam98b, Slc46a3,
Wdr75, Exoc4, Pcolce2, Cldn12, Hspb8, Srsf9, Fbxo7, Ankrd13c, Nudt16l1, Tsc22d2, Map3k10, Phf1, Yrdc, Tmem179b, Csmd3, Abhd14a, Atg4d, Foxn2, Bcas3, Sod2, Prnp, Polr2e, Adam12, Rsbn1l, Zfp57,
Gba2, Bin3, Atxn7, Cox17, Ppcs, Mapk1, Shmt1, Dzip1l, Plekha3, Lpin3, Cst3, Inha, Zcchc2, Calcoco1, Suclg2, Josd1, Ptpn21, Plekhh1, Atf6, Hspa1a, Bdh2, Fgf21, Dnm3, Dtd1, Sbds,
Ccdc28a, Gstp1, Atp6v0d1, Kcnd3, Ghitm, Mapk10, Msra, Eif4ebp2, Higd2a, Rft1, Tceal5, Sh2b1, Med16, Sparc, Nob1, Flywch1, Setd6, Atp6v1a, Pdhx, Hadha, Creb3, Slc20a2, Zfand2b, Ttc38, Rab3ip,
Rnf157, Helq, Fut8, Dand5, Dag1, Cstb, Sri, Narf, Zyx, Med15, Mdm2, Rgs2, Vamp5, Dgcr2, Mrps18b, Psmf1, Naa60, Alg6, Creg1, Stradb, Tmem132a, Tmem53, Tceal3, Ctsd, Bach1,
Ndufc1, Men1, Abca2, Rab31, Osbpl2, Timm17a, Tecpr1, Slc27a3, Bbs9, Cd276, Ndufa6, Adap1, Slain2, Lemd2, Gpr180, Tmem184a, Bag6, Sh3d19, Slc25a37, Ppp1r15a, Med29, Psmd7, Ptdss2, Rimkla, Snph,
Fbxo9, Psmd5, Prdx2, Gm2a, Pim3, Galt, Pskh1, Gss, Ubxn2a, Herc3, Ern1, Ndst2, Cers1, Epdr1, Aldh9a1, Pir, Psap, Ankrd46, Jakmip2, Dtwd2, Gcsh, Coq9, Armcx5, Slc25a5, Wdr41,
Nit2, Trappc2l, Pld3, Itm2b, Aprt, Apmap, Cst6, Gpatch1, Pex5l, Vps72, Efemp2, Dph1, Il15ra, Tyw3, Stard3nl, Pink1, Cfl2, Cep76, Eng, Zcchc12, Arpc5l, Atg12, Nek4, Wtip, Cgref1,
Arhgap33, Def8, Dnajb12, Clu, Daglb, Poglut1, Tmem106b, Oaz2, Sgcb, Luc7l, Mblac2, Snap23, Rragb, Tmem14c, Nrip3, Panx2, Abhd4, Inpp4a, Snapc2, Asf1a, Ntsr2, Tdg, Psma7, Coq10a, Phka2,
Nhlrc1, Ccdc126, Oard1, Mboat1, Scamp3, Vkorc1, Igfbp5, Wasf3, Ubxn4, Rnf4, Calr, Pex19, Clptm1l, Sgpp1, Cfc1, Galnt11, Rpp25, Hint2, Psmd1, Rnf169, Abcf3, Slmap, Cables1, Angel1, Grk6,
Cox8a, Emc10, Irak1bp1, Npc2, Synrg, Mbtps1, Mapre3, Golm1, Gclc, Fam219a, Nek7, Txndc16, Tcp11l2, Fgfr3, Nudt18, Cdkl5, Kcnab2, Tsr2, Hace1, Ifi44, B3gat3, Sin3b, Gpr19, Caprin2, Tnfaip3,
Tmem108, Atp1b3, Stx12, Parl, Rpain, Tbc1d9, Pgrmc1, Fam98c, Tmem54, Golga7, Pi4k2a, Tmed3, Stk38l, Cr1l, Vmp1, Lcmt1, Cab39l, Pex10, Kctd9, Ldhb, Nceh1, Fbxl2, Gosr2, Keap1, Rnf149,
Rps6ka5, Trim7, Gpd1l, Sat2, Naa35, Map1lc3b, Chst12, Fbxl20, Hibch, Acp6, Copz1, Prdx6, Lap3, Ndufb9, Cntnap2, Gns, Ccdc88b, Fntb, Als2, Galc, Haghl, Bzw1, Spsb3, Scrib, Them6,
Arrb1, Vcp, Snx17, Sh3bp1, Zswim4, Spns1, Lss, Sack1h, Klc1, Slc30a5, Psma1, Gpatch2, Mrpl1, Sntb2, Pank2, Evc, Sh3bgr, Kansl3, Gabarapl2, Gstm2, Ngdn, Crlf3, Elk1, C1qtnf1, Adk,
Esrp2, Txnrd1, Nploc4, Slc25a44, Trim16, Vps39, Lysmd1, Mrps16, Fam168b, Serf2, Xpa, Des, M1ap, Cd320, Pkp4, Phc3, Irak2, Ctsb
